Set: Genome-Wide C-Myc-Depleted Rescued Mda-Mb-231Brm GSE106312 1
Species: Homo sapiens
Database: Enrichr library RNAseq Automatic GEO Signatures Human
Study: GSE106312
Set type: genes differentially expressed between conditions of a GEO RNA-seq study

Up-regulated or higher (250):
AADAT, AC012314.1, AC012314.2, AC012314.3, AC012314.4, AC012314.5, AC012314.6, ADAMTS12, ADGRA3, ADGRL2, ADGRL3, AFG3L2, AIM2, AKR1C1, AKR1C2, AKR1C3, ALDH2, ANKRD12, ANKRD13C, ANXA10, AP1AR, APBB2, ATP10D, BABAM1, BATF,
BEX2, BICC1, BST2, C4orf46, CA2, CARD6, CD70, CD83, CDH10, CDH12, CEP192, CEP76, CHMP1B, CLCN3, CLGN, CLOCK, CNTN1, COL4A5, COLGALT1, CPE, CPLX1, CPS1, CRACD, CREBL2, CTSS,
CXCL1, CXCL2, CXCL8, CYP24A1, CYP2J2, CYP4V2, DCUN1D4, DNAAF11, DNAH2, DYNC1I1, EHF, EIF4E, ELMOD2, ENOSF1, EPHA3, EPHX1, EREG, ERVMER34-1, ETV6, EXOSC9, FAM114A1, FAM217B, FAM231D, FBF1, FHOD3,
FNDC4, FOXG1, FREM2, FZD3, G0S2, GALNT14, GATA6, GATB, GLB1L2, GNPDA2, GPAT3, GPNMB, GPX3, GSTM1, GSTM3, H2BP1, HDAC9, HECW1, HOMER3, HOOK1, IER3, IGFBP7, IL1A, IL24, ILDR2,
IMPA2, IRF2, ITGA6, KCNK1, KLF7, KLHL13, KYNU, LAMA1, LAMB3, LAP3, LARGE1, LCP1, LDB2, LEF1, LIMCH1, LPIN2, LRP1, LRPAP1, LRRK2, LTBP1, LY75-CD302, MAGEA3, MAN1A1, MAP9, MARCHF1,
MCC, METTL4, MFAP3L, MIMS1, MLLT11, MND1, MRFAP1L1, MRPL1, MRPL34, MRPS21, MTCL1, MTHFD2L, MUC15, MYH10, MYL12A, MYL12B, MYO3A, NAMPT, NAMPTP1, NAPG, NDC80, NDUFV2, NFIX, NFKB2, NFKBIA,
NIPAL1, NPR3, NR3C2, NRP2, OAS3, OTUD4, PAPPA2, PAQR5, PARM1, PCDH15, PDE4DIP, PDGFC, PDLIM3, PDPK2P, PGCKA1, PGPEP1, PLRG1, POU2F2, PPID, PPP4R1, PRRG4, PSD4, PSMG2, PTPN2, PTPRE,
PTPRM, PTPRR, PWWP3B, RAB12, RAB31, RAD50, RADX, RALBP1, RAPGEF5, RBBP8, RELB, RELN, RGS4, RMC1, RNF180, RNMT, ROCK1P1, RTN1, SBSN, SCARB2, SEC24D, SEC31A, SEH1L, SEL1L3, SERPINB2,
SESN3, SGMS2, SH3BGRL2, SHISA2, SHROOM3, SLAIN2, SLC26A7, SLC39A8, SLC44A5, SLC4A4, SLIT2, SMCHD1, SMIM20, SORCS3, SPANXA1, SPANXA2, SPANXC, SPDYE10, SPECC1, SPIRE1, SPTBN2, ST6GALNAC3, TAB3, TAPBP, TBC1D9,
TET2, TGIF1, THOC1, TLCD4, TLR3, TMEM132A, TMEM184C, TNC, TNFSF15, TP73, TRAF1, TUBB6, TYMS, UBA7, UBE2L6, UGDH, USP14, USP38, USP46, VAPA, VEGFC, YES1, ZNF518B, ZNF812P, ZNF883

Down-regulated or lower (250):
IGFBP4, SSX1, FZD4, LY6K, NLRP10, C1orf226, PCDH7, CCT4, EPB41L4B, SLCO4A1, ARL4C, OPN3, ZNF439, SPOCK1, NEK6, RHEBP1, IL18, AUTS2, SCARA3, P3H3, CLDN1, SPP1, BDNF, CCDC8, FNBP1,
ZNF492, ZNF542P, MYO1D, ZNF428, IFIT1, GSTP1, SLC44A2, FST, FBP1, FERMT3, CDC42EP5, DNAAF3, OBSCN, ARHGAP30, TGFA, MEGF6, RIMS1, MARCHF4, GRAMD1B, STXBP6, INHBB, GPR75-ASB3, CADM4, NSFP1, RHOF,
PSD3, TSPAN14, ZNF727, RCN3, ESAM, ZNF681, F2RL2, TRIML2, ADD3, SQOR, KAZN, ACAT1, ZNF585B, FLG, CLU, PRCD, CHORDC1, COL5A1, SOCS2, ROBO4, PEBP1, MSI2, FPGS, KCNJ5-AS1, AIF1L,
EGFL7, RIMS2, BCL2A1, SEMA3E, COL18A1, KLF5, MISP, NNMT, KANK1, TRNP1, ZNF728, SPTBN1, CAV1, TMEM123, FLNB, PTPRN2, SPECC1L-ADORA2A, VSTM1, ANKRD36C, MAGEA6, HSPB8, ZG16B, KRT19, BTBD8, NMNAT2,
CXCR4, BMP2, CAVIN2, GSPT2, MMP1, TIE1, IFIT3, EDN1, MALL, TMPRSS15, IMMT, ZNF287, ENDOD1, ZNF354C, PDZD2, NMB, NEO1, DNAJC6, AC027612.6, NCAPD3, SHANK2, GALNT9, RETSAT, POGLUT3, ZNF716,
C5orf63, MTHFD2, SERPINB7, SCN9A, SLCO3A1, SLC22A15, NTN4, COL6A2, RGMB, DISP2, GPSM1, LLGL2, SERTAD2, EPB41L3, GLUL, MAGED1, ZNF702P, MOCS1, ZNF98, PRDM9, ARHGEF4, KCNN4, RABEPK, SET, SNCAIP,
SLC8B1, PNMA2, IL7R, TMEM233, TMC8, ARRDC4, ZNF618, H3-7, PRKCZ, GNG10, GLI2, C4BPB, MT1A, SEMA3A, MYLK, BCHE, CAPN11, PYGL, PIK3AP1, RTN4, SLAMF7, SCARF1, IFIT2, PCSK6, ANO2,
PLCB4, SPNS2, LPCAT2, SYTL2, SNX10, EDIL3, ZNF676, ITGB4, TBC1D8, CFAP251, ADARB1, CCL2, TNS1, DAAM2, SYK, ZNF558, DUSP4, GPR65, APBA2, FBLIM1, EPS8L2, KBTBD8, AGR2, CADM1, BX004987.1,
RAP1GAP2, HS6ST2, LRIF1, CD40, GALC, FAT3, TUB, CTNNAL1, WASF3, PLCD3, MATN2, SPTAN1, PRSS23, PRRC2B, DCLK1, ADM, DSP, LRRC20, NOL4L, ARHGAP45, ITGB2, TMC6, PTPRJ, LAPTM5, WNT7B,
SERINC2, WDR72, ABI3, NUP210, FN1, ZNF415, NDP, KALRN, ATP6V0A4, PTGES, TNFAIP2, OASL, EMP2, RGS7, EMC10, DAPK1, GOLGA1, CLDN7, RPL7A, AHRR, CCDC88A, GABRG2, YAP1, PLXDC2, L1CAM
